Organism: Homo sapiens
Source: Enrichr library LINCS L1000 Chem Pert
Set type: genes differentially expressed after treatment with a drug or compound
Resource: https://clue.io/

Up-regulated or higher (141):
- A1CF (APOBEC1 complementation factor)
- ABCG4 (ATP binding cassette subfamily G member 4)
- ABLIM1 (actin binding LIM protein 1)
- ACTG1 (actin gamma 1)
- ANKHD1 (ankyrin repeat and KH domain containing 1)
- ANKRA2 (ankyrin repeat family A member 2)
- ANKRD10 (ankyrin repeat domain 10)
- ANKRD6 (ankyrin repeat domain 6)
- ANXA11 (annexin A11)
- APOE (apolipoprotein E)
- APOO (apolipoprotein O)
- ARF3 (ARF GTPase 3)
- ARG2 (arginase 2)
- ARHGAP28 (Rho GTPase activating protein 28)
- ARHGEF3 (Rho guanine nucleotide exchange factor 3)
- ARHGEF7 (Rho guanine nucleotide exchange factor 7)
- ARIH2 (ariadne RBR E3 ubiquitin protein ligase 2)
- ART1 (ADP-ribosyltransferase 1)
- ATAD3A (ATPase family AAA domain containing 3A)
- ATG9A (autophagy related 9A)
- ATP11A (ATPase phospholipid transporting 11A)
- ATP2B2 (ATPase plasma membrane Ca2+ transporting 2)
- ATP2C1 (ATPase secretory pathway Ca2+ transporting 1)
- ATP6V1D (ATPase H+ transporting V1 subunit D)
- ATP6V1E1 (ATPase H+ transporting V1 subunit E1)
- ATPAF2 (ATP synthase mitochondrial F1 complex assembly factor 2)
- BABAM2 (BRISC and BRCA1 A complex member 2)
- BAP1 (BRCA1 associated deubiquitinase 1)
- BOP1 (BOP1 ribosomal biogenesis factor)
- C11orf71 (chromosome 11 open reading frame 71)
- C6orf62 (chromosome 6 open reading frame 62)
- C7 (complement C7)
- CA14 (carbonic anhydrase 14)
- CACNG4 (calcium voltage-gated channel auxiliary subunit gamma 4)
- CAMK1D (calcium/calmodulin dependent protein kinase ID)
- CASP10 (caspase 10)
- CASP6 (caspase 6)
- CCDC59 (coiled-coil domain containing 59)
- CCL25 (C-C motif chemokine ligand 25)
- CCR9 (C-C motif chemokine receptor 9)
- CD47 (CD47 molecule)
- CD55 (CD55 molecule (Cromer blood group))
- CD59 (CD59 molecule (CD59 blood group))
- CDADC1 (cytidine and dCMP deaminase domain containing 1)
- CDC6 (cell division cycle 6)
- CDK11A (cyclin dependent kinase 11A)
- CENPF (centromere protein F)
- CEP164 (centrosomal protein 164)
- CERS4 (ceramide synthase 4)
- CHD8 (chromodomain helicase DNA binding protein 8)
- CHI3L1 (chitinase 3 like 1)
- CHRNA4 (cholinergic receptor nicotinic alpha 4 subunit)
- CHST2 (carbohydrate sulfotransferase 2)
- CIAO3 (cytosolic iron-sulfur assembly component 3)
- CLDN7 (claudin 7)
- CLN8 (CLN8 transmembrane ER and ERGIC protein)
- COPZ2 (coat protein complex I subunit zeta 2)
- CREB3L1 (cAMP responsive element binding protein 3 like 1)
- CTBP1 (C-terminal binding protein 1)
- DDX28 (DEAD-box helicase 28)
- DHPS (deoxyhypusine synthase)
- DIXDC1 (DIX domain containing 1)
- DNAJC16 (DnaJ heat shock protein family (Hsp40) member C16)
- DSTN (destrin, actin depolymerizing factor)
- DUSP3 (dual specificity phosphatase 3)
- ECH1 (enoyl-CoA hydratase 1)
- EDA (ectodysplasin A)
- EGF (epidermal growth factor)
- EHD2 (EH domain containing 2)
- EIF4E2 (eukaryotic translation initiation factor 4E family member 2)
- ELF5 (E74 like ETS transcription factor 5)
- FLAD1 (flavin adenine dinucleotide synthetase 1)
- FOLH1 (folate hydrolase 1)
- FRY (FRY microtubule binding protein)
- FUT6 (fucosyltransferase 6)
- G3BP1 (G3BP stress granule assembly factor 1)
- GABRB3 (gamma-aminobutyric acid type A receptor subunit beta3)
- GABRG2 (gamma-aminobutyric acid type A receptor subunit gamma2)
- GDF2 (growth differentiation factor 2)
- GLIPR1 (GLI pathogenesis related 1)
- GNAL (G protein subunit alpha L)
- GNPDA1 (glucosamine-6-phosphate deaminase 1)
- GOLGA2 (golgin A2)
- GOLGA4 (golgin A4)
- GPR107 (G protein-coupled receptor 107)
- GREM2 (gremlin 2, DAN family BMP antagonist)
- GRIN2A (glutamate ionotropic receptor NMDA type subunit 2A)
- GRTP1 (growth hormone regulated TBC protein 1)
- GUF1 (GTP binding elongation factor GUF1)
- GULP1 (GULP PTB domain containing engulfment adaptor 1)
- GZMA (granzyme A)
- H4C5 (H4 clustered histone 5)
- HCG4B (HLA complex group 4B)
- HEG1 (heart development protein with EGF like domains 1)
- HFE (homeostatic iron regulator)
- HLF (HLF transcription factor, PAR bZIP family member)
- HNF4G (hepatocyte nuclear factor 4 gamma)
- HOMER2 (homer scaffold protein 2)
- HS2ST1 (heparan sulfate 2-O-sulfotransferase 1)
- HSF1 (heat shock transcription factor 1)
- HSPB1 (heat shock protein family B (small) member 1)
- IL1B (interleukin 1 beta)
- ITPR1 (inositol 1,4,5-trisphosphate receptor type 1)
- JPT2 (Jupiter microtubule associated homolog 2)
- KIF14 (kinesin family member 14)
- KIF5B (kinesin family member 5B)
- KIRREL1 (kirre like nephrin family adhesion molecule 1)
- LPCAT4 (lysophosphatidylcholine acyltransferase 4)
- LYRM9 (LYR motif containing 9)
- MAMLD1 (mastermind like domain containing 1)
- MAP1A (microtubule associated protein 1A)
- MPC2 (mitochondrial pyruvate carrier 2)
- NNT (nicotinamide nucleotide transhydrogenase)
- NOP14-AS1 (NOP14 antisense RNA 1)
- NR1H2 (nuclear receptor subfamily 1 group H member 2)
- OSGIN1 (oxidative stress induced growth inhibitor 1)
- PANK3 (pantothenate kinase 3)
- PCGF2 (polycomb group ring finger 2)
- PCK2 (phosphoenolpyruvate carboxykinase 2, mitochondrial)
- PKDREJ (polycystin family receptor for egg jelly)
- PLCB3 (phospholipase C beta 3)
- PRCP (prolylcarboxypeptidase)
- PSME2 (proteasome activator subunit 2)
- PWP1 (PWP1 homolog, endonuclein)
- RAB3GAP2 (RAB3 GTPase activating non-catalytic protein subunit 2)
- REG1CP (regenerating family member 1 gamma, pseudogene)
- RNF167 (ring finger protein 167)
- SH3BP5 (SH3 domain binding protein 5)
- SMC1A (structural maintenance of chromosomes 1A)
- SORBS3 (sorbin and SH3 domain containing 3)
- SPEN (spen family transcriptional repressor)
- SYK (spleen associated tyrosine kinase)
- TBC1D31 (TBC1 domain family member 31)
- TRIB3 (tribbles pseudokinase 3)
- TRIM23 (tripartite motif containing 23)
- UBQLN2 (ubiquilin 2)
- USP46 (ubiquitin specific peptidase 46)
- UTP14A (UTP14A small subunit processome component)
- VWA7 (von Willebrand factor A domain containing 7)
- WASF3 (WASP family member 3)
- XYLB (xylulokinase)

Down-regulated or lower (169):
ABCC8, ABCF2, ABHD2, ACTL7A, ADCY9, ADD3, ADRA1A, AKAP13, AKTIP, ALB, ALG12, ALG8, AMOT, ANKRD12, AP3S2, APBB2, APC2, APEX1, APOBR, APOOL, ARAP2, ARHGAP19, ASB8, ATF7IP, ATP9A,
ATP9B, BET1, BMAL1, BRD3OS, CASKIN2, CBLB, CCL19, CCL8, CD36, CD80, CD81, CDC27, CENPC, CENPN, CEP97, CHD3, CHRNG, CHST5, CIAPIN1, CLEC1B, CLN3, CLOCK, COCH, COL10A1, COL16A1,
COL4A3, COPB2, CPNE6, CRY2, CSGALNACT2, CTRB2, CUL9, DAPK1, DAXX, DBP, DBR1, DCK, DECR2, DEFB1, DICER1, DKC1, DMC1, DSP, DTNB, DYNC1LI2, EGFR, EHMT1, ELF4, ELK4, EML3,
EPAS1, EPS8, ERAL1, FAM50A, FBLN2, FHL1, FRMPD4, GABRP, GID8, GNL3L, GOSR1, GPR88, GPRASP3, GRIN1, GRM1, GSTZ1, GTF3A, H2BC8, HBS1L, HFE, IDS, IDUA, IGHM, IL16, IL27RA,
ING1, IQGAP2, IQSEC3, ITGA2, ITGB3, ITSN1, KAT7, KCND3, KCNJ12, KCNK15, KDM6A, KHDRBS3, KRIT1, KRT13, KRT8P12, LHFPL6, LINC01565, LOC100170939, LONP2, LRP3, LYST, MAPKAPK5-AS1, MAPKBP1, METTL4, NAV2,
NEU2, NKAPD1, NOC2L, NPBWR2, NPRL3, NR0B1, NR0B2, NR2F6, NRIP3, OGT, OR10J1, OSER1, PAH, PCM1, PIGF, PMAIP1, PMP22, PMPCA, PNLIPRP2, PRPF18, PRR16, PRY, PSG3, PTPRC, PUF60,
PXN, RAD9A, RARB, RPAP1, SGF29, ST3GAL6, SYNRG, TALDO1, TANC2, TEAD3, TJAP1, TOX4, XBP1, XK, ZSCAN18, ZSCAN2, ZSCAN5A, ZSWIM1, ZWILCH

Gene set: CPC002 HCC515 24H-irinotecan hydrochloride trihydrate-10.0
